Organism: Homo sapiens
Source: Enrichr library LINCS L1000 Chem Pert
Set type: genes differentially expressed after treatment with a drug or compound
Resource: https://clue.io/

Up-regulated or higher (41):
ABHD6 ABI2 ADAMTS8 ADAT1 ARID4B ARMH3 ATN1 BAX CCL2 CRY2 CTSL CYLD DICER1 DKFZP434A062 EPS8 EXT1 FSD1 GATA2 GJB3 HFE HOXA10 IGF1R IL16 INTS9 ITGB1BP1
KCNK5 KLF3-AS1 MLEC NCR1 NPBWR2 PMP22 PRAF2 PRPF18 PTMA SLC25A4 TCEAL4 TM4SF1 TOX4 UBE2A ZMYM6 ZNF10

Down-regulated or lower (37):
MTERF3 ELK4 ARAP2 CLCNKB AK2 CPNE6 FAM149B1 KATNA1 UTP25 SLC5A6 HEG1 CEP85 CD81 ANKRD12 H3C11 CHD3 SH3BP5 CLN3 CLN5 ATG3 ARPP19 DCAF8 ARHGAP35 B3GALT2 BCR
ASMT UBE3C SPEN WNT6 DPY19L2P2 DSP CEBPE CAB39 CRB1 ATF4 ICA1 BNC2

Gene set: CPC017 HEPG2 6H-bd 1063 dihydrochloride-10.0
